# Genes Down-Regulated In Genes Changed In HDACi 106 Vs Vehicle Treated Healthy Donor Blood Cells GSE30933

Organism: Mus musculus
Source: Enrichr library HDSigDB Mouse 2021
Set type: gene signatures collected for Huntington's disease research
Resource: https://www.hdinhd.org/

Genes (1531):
Lrpap1, Spg7, Urb2, Slc15a3, Bub1b, Hkdc1, Osbpl5, Man2b2, Chchd5, Cdc25a, Mal, Naa25, Cd2bp2, Ltb, Acot7, Arhgap27, Chst14, Mrps11, Lgals9, Gpatch2, Usf2, Timm23, Apobr, Tmed7, Scimp,
Nras, Ssna1, Dnaaf5, Slc27a2, Susd1, Nfkbib, Foxm1, Surf4, Pnpo, Ccnyl1, Hscb, Slirp, Ppan, Gbp7, Lancl1, Fam78a, Kcnk6, Stil, Mad2l1, Acsl5, Rbm4b, Cxcl9, Chaf1b, Lars2, Dhx33,
Pcbd1, Traf3, Map3k11, Aldh7a1, Ssrp1, Arhgef18, Coq9, Nbn, Gpr84, Hyou1, Trmt1, Cntnap2, Banf1, Drap1, Hsph1, Cenpf, Drg2, Exosc5, Acly, Gzmm, Eif4a1, Bop1, Entpd1, Tifab, Fastkd1,
Dpp7, Cul9, Il4, Pir, Ckap5, Pcsk7, Syncrip, Tmem134, Ralb, Ikbke, Prxl2b, Cbs, Cox10, Eif6, Zscan29, Zdhhc16, Tctn3, Slc38a12, Prg4, Ap3b1, Med12, Slc25a10, Commd1, Enc1, Ltf,
Tspan10, Setd4, Renbp, Depdc1b, Elmod2, Polq, Faap24, Fbxo5, Gys1, Alg14, Arhgef19, Nelfe, Gins2, Ndufaf5, Lancl2, Chchd10, Tedc2, Zwint, Tpcn2, Arhgap9, Adck1, Spats2l, Ddrgk1, Rrp7a, Ifi27l2b,
Lzic, Rtca, Uqcr10, Prickle4, Dbi, Pcyt2, Melk, Aldh16a1, Lst1, Plau, Pck2, Lrp8, Thoc5, Ankrd33, Erich1, Nup85, E2f1, Psmb3, Ccdc43, Nubpl, Pmm2, Lactb, Rnasel, Mrps26, Ltv1,
Itgal, Pnoc, Pole2, Psmg1, Stk11ip, Commd7, Srpx, Cxcl12, Ndufs8, Commd9, Tomm40, Ncbp3, Gla, Zscan5b, Tuba1b, Tmed3, Ndc1, Naglu, Ung, Slc8b1, Ube2k, Usp5, Pola2, Pld6, Oas2,
Tlr4, Lig3, Akr1a1, Thop1, Il13, Alkbh2, Map3k20, Gucd1, Dnph1, Dysf, Mterf3, Ascc3, Frmd3, Cdt1, Cish, Tuba1c, Csk, Jade1, Mgl2, Mgat4a, Tubb4b, Slc30a1, Fastkd2, Capn3, Enpp2,
Slc38a6, Parpbp, Apoc1, Snu13, Bpnt2, Ebna1bp2, Urod, Lims2, Rad51d, Casp4, Myo19, Zdhhc24, Txnrd2, Prxl2a, Cep55, Tcn2, Cfap46, Mat2a, Mrpl27, Maip1, Top2a, L3hypdh, Tnfaip2, Afg1l, Rab38,
Plcb2, Chmp2a, Mettl1, Cd300ld4, Recql4, Pycard, Srprb, Cenpn, Uqcc2, Slc31a1, Ccdc32, Krt75, Nup93, Farsa, Fcrl1, Srm, Mrpl37, Cotl1, Rpl26, Camk1, Ccnb2, Wdr74, Gins4, Cops6, Tm6sf1,
Ifih1, Gask1b, Rmdn1, Polr2l, Dsc2, Slc5a6, Bcl2l1, Osbpl1a, Cdc20, Mybbp1a, Dcps, Rit1, Ece2, Parp14, Mars2, Mfsd12, Dyrk4, Tm9sf1, Mtmr2, Bckdha, Acsm3, Pccb, Mob3c, Letm1, Got2,
Gna15, Haus4, Snrpd1, Lhfpl2, Ptrh2, Senp5, Itpr2, Fcer1a, Mon1b, Pdcd5, Hdc, Plxna1, Fez2, Fbxw9, Atp8b4, Rnf123, Atrn, Nomo1, Nfix, Hmbs, Slc35c1, Rpp40, Mrps23, Wdr77, Sh3pxd2b,
Mlec, Lamc1, Gtf2ird2, Aco2, Snrnp25, Ap3d1, Slamf8, Ftsj3, Mdh1, Maf, Dgkq, Brms1, Kntc1, Mrpl23, Sar1b, Tmbim4, Pam16, Rhbdf2, Dennd1a, Tmem101, Chchd3, Blnk, Polr1c, Il3, Mettl4,
Prss57, Uqcrc1, Hgh1, Lins1, Sf3b5, Naaa, Mfsd1, Cdca2, Poldip2, Timm21, Lyl1, Cdkn3, Gtf3c6, Slc37a1, Slc1a5, Rbp1, Bdh1, Spr, Acox3, Atp13a2, Kif22, Mpp1, Elp6, Irf9, Noc3l,
Cgas, Iqcg, Igsf6, Cdk1, Spag5, Mcat, Ubac1, Mapkapk3, Ipo4, Atpaf2, Dars2, Trap1, P2ry6, Ppp2r1a, Rbmxl1, Ppargc1b, Klhdc4, Fermt3, Rbp7, Gosr2, Grwd1, Gimap4, Rmdn3, Mpo, Yif1b,
Cdc45, Psmb8, Espl1, Rtn4ip1, Myd88, Rhbdd3, Nipsnap2, Capn1, Slc46a1, Ino80, Adprs, Gpr137, Stxbp2, Tapbp, Jmjd8, Tex264, Mettl3, Med24, Dram1, Mipep, Atp6v1h, Nup37, Emg1, Lrrc41, Heatr1,
Mis18bp1, Med25, Amer1, Jchain, Nacc2, Lmnb2, Mmp25, Arhgap22, Pdk3, Itga2b, Emc1, Dnajc3, Dut, Nit2, Ndufs6, Mydgf, Pparg, Elp4, Adat3, Abhd12, Gatb, Ptpn23, Wdr12, Pfas, Icam1,
Tnfrsf14, Dpp9, Dock1, Prickle1, Trim14, Ifi44l, Ttc39b, Fbxw4, Arhgap31, Gbp11, Cog7, Slc37a2, Suv39h1, Cyb561a3, Trappc2l, Spryd4, Kif2c, Mphosph6, Ndufs3, Spata2, Yju2, Slc2a5, Hsd11b1, Lsm7, Sqstm1,
Pced1b, Txndc17, Cyc1, Snrpf, Slc2a8, Pitrm1, Il17rb, Rpl34, Iqcb1, Pafah2, Hspe1-rs1, Thumpd2, Sec22c, Mcrs1, Yipf1, Aspm, Batf, Il12rb1, Bin1, Uqcrq, Vash1, Tmem143, Calu, Mtln, Fkbp2,
Rpf2, Lyrm2, Atox1, Cdk5, Ddx60, Mthfd1, Mr1, Adap1, Pdia4, Limk1, Meox1, Rtp4, Piwil2, Sco2, Dusp3, Tbl3, Slamf1, Arfgef2, Micos13, Cdk4, Ivd, Parp3, Chfr, Rpe, Cenps,
Mgll, Ccn2, Ptpn6, Ears2, Mlkl, P2rx7, Tpk1, Imp4, Slc52a2, Tns1, Dera, Eif2b3, Gstp1, Ctnnbl1, Ahcy, Ttyh3, E2f3, Suclg1, Armh3, Slc25a22, Armcx1, Mgst2, Trpv2, Slc27a5, Mrpl11,
Gata2, Ghdc, Baz2b, Mpv17, Psme2, Mrps12, Ndufb3, Gmppa, Lsg1, Cdc25b, Psme1, Srfbp1, Nckap1l, Aunip, Gbp5, Tmem126a, Xrcc3, Bysl, Mapk13, Hps5, Gemin6, Abcc4, Tpr, Btk, Il15ra,
Dnajb6, Slc3a2, Cfp, Zscan26, Naga, Uap1l1, Pigw, Gtf2f1, Agtrap, Adora3, Ndufa10, Polr3k, Rad51ap1, Gimap6, Mrpl53, Pes1, Rmi2, Katnip, Emp3, Chek1, Mcoln1, Il12rb2, Pop7, Rrm2, Snx11,
St3gal5, Tango2, Zdhhc12, Atl3, Myo5a, Tpsb2, Ndufb7, Vps51, Ccdc34, Slc49a4, Pglyrp1, Sccpdh, Wdr5, Dab2, Prkcd, Loxl3, Tab1, Mdh2, Ap5s1, Vps35l, Unc13d, Phf19, Slc11a2, Srsf7, Ptpn4,
Polr2e, Psmc2, Nup205, Rps19bp1, Lipa, Elac2, Ndufs7, Ndufa11, Cyb5d1, Cln6, Mpdu1, Ankrd22, Pwp1, Tubb6, Lrpprc, Mrtfa, Palb2, Usb1, Eef2k, Mcm10, Mapkapk5, Tspan32, Gnl2, Bora, Psmb5,
Trub2, Timeless, Rfc5, Slco4a1, Pstpip2, Ipo13, Ift38, Mvb12b, Smarcb1, Mcm4, Ybx1, Rcn1, Mthfd1l, Bloc1s5, Fbxo6, Ercc1, Fanci, Mtor, Ddx10, Dph2, Gfm1, Exosc3, Bcl3, Abcf2, Wdr55,
Atp2c1, Arhgap4, Pdia5, Coa4, Gsdme, Wdr4, C1qa, Nrros, Abhd2, Kcnj5, Arpin, Cplane2, Agmat, Pi4kb, Lrmda, C1qc, Ube2t, Atp6v1f, B3galt6, Dsn1, Chaf1a, Bfar, Gbe1, Tap1, Ndufc1,
Tsr1, Ccl2, Trappc9, E2f5, Nans, Slc1a3, Fcer1g, Fuca2, Dctpp1, Xpo5, H2ax, Eif4e2, Pop1, Ndufb2, Dele1, Mrpl24, Pudp, Slc19a1, Mtx1, Setdb2, Aurkaip1, Csnk2a1, Bcl2l2, Ubd, Esr1,
Ifi44, Eftud2, Dis3l, Folr2, Nrp1, Cep152, Cpsf2, Dohh, Spout1, Adrm1, Nhp2, Ankhd1, Nek6, Ncf4, Rrp12, Stn1, Pi4k2a, Ptpa, Rad54l, Rnaseh2a, Zbtb32, Mlycd, Ttk, Vac14, Aarsd1,
Paxx, Abi3, Ccl8, Rasgrp2, Parvg, Mkks, Mmp9, Pemt, Sars2, Flad1, Nat10, Mrpl21, Spring1, Leo1, Pop4, Acot11, Ptrhd1, Atf6, Slc25a3, Hnrnpab, Nop16, Eny2, Sepsecs, Dtd1, Nqo1,
Psma1, Sntb1, Fbn2, Osgin1, Ifitm1, Vkorc1l1, Psmg2, Orc5, Asf1b, Atad2, Rrbp1, Slc2a6, Hnmt, Rnf19b, Fam174c, Cd38, Ifrd2, Fam91a1, Med27, Ccnl2, Pus7, Mok, Ube2s, Tbl2, Apool,
Ndufa9, Mettl26, Rbm3, Fn3krp, Derl3, Inf2, Tns3, Rasgrp3, Nudt2, Pole4, Aen, Slc41a2, Mlst8, Idh2, Tcirg1, C2, Pde6b, Abcc3, Taok2, Tubg2, Slc7a5, Nlrp2, Arhgap1, Nudc, Anxa2,
Trim21, Gnb4, Dync2i2, Ppihl, Dpcd, Cxcl11, Coq2, Ccdc24, Fut4, Zhx1, Ddx56, Ruvbl2, Rtn1, Pex26, Tfrc, Vps33b, Pepd, Smc2, Tnfsf13b, Dus3l, Entpd7, Epsti1, Atraid, Utp4, Lamtor1,
Ptrh1, Carmil2, Sin3b, Wdr46, Mtfp1, Dpagt1, Lamp5, Ptges2, Ptpn2, Plpp3, Rfxank, Mcm5, Fcgrt, Calhm6, Fubp1, Ctsk, Sack1d, Zmym6, Ascl2, Nudt3, Glyctk, Lpar1, Ninj2, Klhl18, Ostc,
Ly96, Cep250, Eng, Camp, Atp6v0a2, Tmem26, Zcwpw1, Ephb2, Smpd2, Ubiad1, Timm10, Osbpl7, Mthfd2, Foxred1, Slc39a3, Rbm4, Nagpa, Csrp1, Nr1h3, Stimate, Nap1l4, Bcs1l, Pmfbp1, Lin9, Dnajc25,
Smc4, Slc35a2, Dgka, Slc25a28, Cdca5, Psma3, Mcm2, Atad3a, Slc2a9, Msl3, Bhlhe41, Zc3hc1, Trex2, Mrto4, Slc25a16, Ccna2, Nabp2, Polr2i, Crnkl1, Arrb1, Ppcs, Arsb, Trim47, Hexa, Hcfc1,
Itpa, Fdx2, Cope, Slco2b1, Bola2, Bst2, Eif2b1, Gch1, Ogfr, Oip5, Skap2, Myo7a, Katnb1, E2f4, C1qbp, Idh3a, Cops3, Tnfrsf17, Vps29, Tsc2, Mbd3, Pus1, Pclaf, Chtf18, Mvp,
Ubfd1, Stip1, Rarres1, Hamp2, Vamp3, Cd40, Apeh, Tspan4, Kif24, Nol6, Timm44, Josd2, Gps1, Rad51, Fam185a, Dhx58, Acat1, Ms4a3, Rhbdd1, Dolk, Acer3, Atg7, Tor4a, Pex11b, Farp1,
Spire1, Pgm2, Cpne8, Mctp1, Pdcd11, Coro1a, Batf2, Myof, Ubtf, Gtf3c2, B9d2, Ifngr2, Sgo1, Dnaja4, Dscc1, Ddias, Nr2c2ap, Oaf, Alg10, Cd81, Naca, Me2, Apex2, Ctsc, Osm,
Got1, Cetn2, Cd72, Lat2, Tysnd1, Lair1, Nudt14, Gss, Dnajb12, Pex10, Wdr90, Cluh, Trmt61a, Ap1b1, Il27ra, Gbp2b, Rassf4, Cxcl10, Tubg1, Parp9, Atf5, Armc6, Dus1l, Sppl2a, Cd163,
Ficd, Cenpe, Dnpep, Rps6ka4, Odc1, Mis18a, Exo1, Rplp1rt, Lmf2, Wrn, Igflr1, Tgm2, Muc1, Whr1, Coprs, Sfxn4, Mrpl15, Pdss2, Snx5, Lad1, Sh3bp1, Ipo5, Ndufv1, Brca1, Cad,
Hapln3, Rgs12, Dock7, Fiz1, Use1, Nlrx1, Urm1, E2f2, Thoc6, Ctsh, Zpr1, Naf1, Kif14, Alg1, Mmp14, Slc38a5, Iqck, Ggct, Uck2, Trip4, Srpk2, Acp2, Poglut3, Ifi35, Eral1,
Kat2a, Rbm42, Eif2b2, Tspan13, Clta, Lap3, Anapc15-ps, Abhd16a, Ckap2l, Havcr2, Oas3, Noc4l, Nfe2l1, Elovl1, Trip6, Kdelr2, Ccnb1, Tbcb, Dtymk, Endog, Jak2, Slc7a7, Vrk1, Cpt2, Slc38a7,
Adi1, Cabin1, Pfdn6, Cd40lg, Mtpap, Hjurp, Ska1, Tymp, Dda1, Rbck1, Uhrf1, Apol6, Mlh1, Kif15, Dhx35, Jade2, Plod1, Lyrm4, Rrp9, Scarb1, Mgrn1, Rtl6, Ak2, Tuba1a, Colgalt1,
Ncf1, Gpx7, Pgd, Tor3a, Fars2, Ddx39a, Psma2, Acy1, Cdc23, Miip, Blm, Psmb2, Akt1s1, Spcs3, Tmem208, Dhx34, Acaca, Pigt, Ppp1r8, Pno1, Alg3, Hectd3, Esf1, Hrob, Fen1,
Lss, Gucy1a1, Ceacam2, Trafd1, Mrpl3, Pigo, Ctsz, Canx, Cks1b, Snx8, Mthfs, Esyt1, Cndp2, Fis1, Herc6, Mov10, Phpt1, Heatr3, Mcrip2, Sash1, Phf11c, Ndufab1, Mrps7, Znhit2, Arrdc4,
Gpatch4, Pkmyt1, Ddost, Nkg7, Col23a1, Alyreffm7, Ywhab, Slc6a9, Psma7, Dhrs4, Hacl2, Mcoln2, Slc36a1, L3mbtl2, Nsdhl, Pigq, Ctns, Stat5a, Rnpep, Rrp15, Rbm28, Ahsa1, Sidt2, Parl, Hmmr,
Prorp, Arhgap10, Flii, Cenpm, Kcnj2, Zup1, Tmem147, Rfx1, Aprt, Inpp1, Alg13, Bud23, Sbno2, Msrb1, Armh1, Fas, Dhx38, Mtfr2, Rps7, Troap, Dmwd, Rrm1, Tlr2, Pex14, Pgls,
Relb, Tinf2, Eef2kmt, Gpaa1, Apex1, Rnh1, Bri3, Srf, Ttc27, Tmed1, Gbgt1, Hps1, Angel1, Mrps24, Il4i1, Psmb7, Qtrt1, C1qb, Slc25a14, Tomm22, Gimap3, Defa31, Mrpl12, Plvap, Dpep2,
Washc3, Lsm5, Irak1, Spata20, Prr11, Rps21, Neu1, Fam20c, Pisd, Fes, Cyb561d2, Alg8, Pbp2, Mcur1, Gpr34, Triobp, Pla2g7, Comt, Dctn3, Hsd17b10, Cenpa, Ccdc134, Szrd1, Vamp8, Serpinb8,
Prc1, Xaf1, Atp13a1, Ddt, Wdr81, Pak1ip1, Uba7, Atp2a2, Ttll12, Hdgf, Man2b1, Sik1, Nup188, Tnfaip8l2, Afg3l2, Acad9, Ntpcr, Uqcrh, Pdss1, Calr, Ddx47, Fbp1, Cdca7, Stat1, Parp12,
Stoml1, Dglucy, Itfg2, Slc45a3, Sh3tc1, Sgpl1, Cmklr1, Nusap1, Trip13, Glmp, Preb, Ncapd3, Tpgs2, Slc39a11, Stat2, Dazap1, Kmo, Plekhg3, Atic, Gngt2, G6pc3, Slc6a12, Ptpro, Dpp3, Polr2g,
Tacc3, Fam174a, Msrb2, Cox6b1, Tdrd7, Vrk3, Dcun1d5, Eno1b, Eipr1, Alk, Cops7a, Bud31, Nucb1, Plk4, Csf2, Slc9a9, Bbs1, Ndufb1, Snx10, Idh3b, Mrps15, Gale, Ndufs4, Sap30bp, Ciita,
Samm50, Naa20, Steap3, Hspa8, Dxo, Tmem176a, Parp10, Dync2li1, Pbk, Spib, Selenos, Ube2c, Nadsyn1, Snrpc, Acox1, Psmd1, Acp5, Pprc1, Paics, Tmem138, Rcc2, Lif, Aif1, Gmip, Pmf1,
Dnajb11, Agps, Ino80c, Mgat1, Mx2, Ncapg, Pum3, Cep162, Mtg1, Hk3, Polr3d, Armc10, Nln, Rab3il1, Mrps17, Psmd2, Tpm4, Cdca8, Glrx2, Stk36, Il17f, Pmp22, Serpinh1, Nfkbie, Dhrs7b,
Rfx5, Ints3, Cdk12, Atp6v1d, Rabl3, Ccnf, Kif11, Cd300lf, Cnpy3, Il2ra, Psat1, Nefh, Cox8a, Psmb6, Sla2, Fuom, Tyms, Far2, Qdpr, Pold3, Glul, Sil1, Pdcd2, Ppp1r3f, Slc35b1,
Ube2l6, Cip2a, Pdia6, Odf2, B4galt7, Rcl1, Rbm18, Nhlrc2, Cenpp, Spred1, Kif20a, Kcnma1, Knop1, Ndufa7, Spag7, Flvcr2, Ndn, Tsen2, P4hb, Plagl1, Csnk2b, Fasn, Psen2, Fah, Plod3,
Gimap8, Rsrc1, Map4k1, Ndufaf2, Ldha, Pomgnt1, Trpv4, Rbmx, Stoml2, Kcnk13, Manf, Cox15, Desi1, Tmco4, Ctrl, Dhrsx, Nupr1, Pvrig, Ndufv2, Chchd6, Ikzf4, Dnm1l, Rpusd1, Brd8, Sdhb,
Tedc1, Camk1g, Rrs1, Psma5, Tmem268, Olfml2b, Spc25, Hint3, Tpx2, Ptcd1, Bub1, Ccdc191, Nudt16, Tk1, Ecsit, Traf2, Pde12, Cd84, Ccl17, Cks2, Psme3, Rpusd4, Dapk1, Gusb, Slc27a3,
Rangap1, Tapbpl, Dlgap5, Rpusd3, Rfc3, Dtl, Ufc1, Fut7, Creld2, Gins3, Eif3b, Siglecl2, Ccl11, Kti12, Pold1, Parvb, Abhd14a, Slc38a10, Rer1, Psmd14, Sema4a, C2cd2, Ly6g5c, Mrpl54, Stab1,
Itfg1, Ttc23, Gmppb, Hsd17b14, Cstf2, Ms4a2, Lilra5, Aurkb, Dok3, Ifitm2, Il12a, Myg1, Phgdh, Ttf2, Kif20b, Tnfsf13, Guf1, Crls1, Cmc2, Lgals3bp, Arhgef10l, Card9, Yars2, Cpa3, Mars1,
Micall1, Dcaf4, P2ry13, Psmb10, Nexn, Sphk2

Study: GSE30933
